Organism: Homo sapiens
Source: Harmonizome dataset Tahoe Therapeutics Tahoe 100M Perturbation Atlas
Set type: drug perturbation
Association: gene-drug perturbation associations by differential expression of gene following drug perturbation
Measurement: gene expression by RNA-seq

Increased expression (100):
MEF2A, MSN, ENO1, CEMIP, FOXO1, ITGA6, APLP2, HSD17B2, KCNK1, TOP2A, MT2A, NFAT5, SLCO4A1, FOSL1, BCL2L1, MBNL1, HSP90AA1, PLAT, RPL21, ANGPTL4, KMT2E, ITGA2, SAMD9, PDLIM1, HIVEP3,
ZNF292, TGM2, LDHA, ASPH, DOK5, GPRC5A, MYH9, B2M, TNFRSF10D, FTH1, RIN2, ALDH3A1, PRELID2, LAMA5, ITGA3, TPM3, TNS4, LUZP1, NECTIN1, UACA, UBA6, PLEKHA1, RPS12, IFI27, MYO10,
SMYD3, SLC2A1, PCDH1, STAT1, SLC35F3, MYOF, MUC5AC, BNIP3L, JAG1, LIMA1, CLU, CDKN2A, SH3PXD2A, MTSS1, CYB5R3, FAM13A, PPFIBP1, RNF220, CTNNB1, CENPF, KIAA0040, GBE1, SLTM, FHIP1A, SLK,
CAPRIN2, ARHGAP23, RNASEH2A, PDK3, IFI44, ESYT2, PHLDA1, DOCK5, PALM2AKAP2, RAD51B, SRRM2, DGKD, ARGLU1, ABCA1, C4BPB, SERPINE1, IFITM1, ZC3HAV1, PLS3, MAP4K4, PRKCH, C1D, SMARCA1, DAB2, HERC3

Decreased expression (100):
CD55 TIMP3 GAPDH HSPA5 TMSB4X AHNAK S100A10 PTMA EMP1 TPT1 RBM39 FLNB RPS21 LMO7 CANX GNAS MARCKS ARFGEF2 IGF2 ANXA1 PHLDB2 RPL8 EIF1 TAF1D ADAMTS16
LMNA KDM3A TMSB10 H1-0 IARS1 WASF2 UBC TRIO MBNL2 HLA-E SEC31A ARL6IP1 DLG1 PDLIM5 HERC4 SCD HSP90B1 RPS24 KRT17 RAI14 ALCAM LOC112694756 DPYD ATP1B1 SQLE
RPL34 GNB1 RRBP1 ANXA2 NFATC2 MARCHF6 ASH1L ZCCHC7 HLA-B SF3B2 COPB1 PJA2 RPLP1 NAV2 RPS6 ACTG1 GARS1 MORF4L2 RPL35A ARF1 INTS6 THBD TRPC4AP LMAN1 RAB2A
STC1 HM13 TM4SF1 PGK1 SLC38A1 RSL1D1 VDAC1 ABL2 SQSTM1 STAU1 TAX1BP1 ITCH MINDY2 RAB1A SDC4 CLINT1 CAVIN1 ANKHD1 ANKRD10 MAP1LC3B EXT1 RPL11 TKT CD44 KLF5

Set: Tetracycline (hydrochloride)_Hs 766T
Tetracycline (hydrochloride) perturbation in Hs 766T cell line (Tahoe Therapeutics)
